Gene list: MGS1444 Murine quad age11to12mo v age2to3mo GSE33931
Species: Mus musculus
Database: Enrichr library SysMyo Muscle Gene Sets
Study: GSE33931
Set type: genes differentially expressed in disease samples or models against controls
Resource: http://sys-myo.rhcloud.com/

Down-regulated or lower (37):
1110046J04Rik, 3110045C21Rik, Actc1, Aga, Aldh18a1, Alpk3, Cerox1, Col1a1, Col1a2, Col3a1, Col4a1, Col5a2, Col6a3, Dynll1, Gpsm2, Igf1, Irf2bp2, Irf5, Itgb3, Itgbl1, Medag, Msrb1, Nfil3, Noct, Noxred1,
Odc1, Pgp, Plekho1, Plod2, Ptgr1, Ptx4, Rhoj, Rom1, S100a4, St3gal1, Trim16, Tubb2a
